# Comparative Systems Nascent Hiv-1 GSE53993 1

Organism: Homo sapiens
Source: Enrichr library RNAseq Automatic GEO Signatures Human
Set type: genes differentially expressed between conditions of a GEO RNA-seq study

Up-regulated or higher (250):
C1orf21, SNHG33, ZFAND2B, N4BP2L1, PRKAA2, CLK1, FZD3, HAX1, CPEB4, TRIB3, GCC2, WHR1, OPTN, PKIG, JUN, CHAC1, SEL1L, DCLRE1A, PGBD1, STX3, SMIM14, ESRP1, ARL13B, USP37, FERMT2,
MAP1LC3B, CDC7, STK38L, ACAD11, BEX2, ZNF136, VAMP4, SKA1, CLCN3, BCAP29, RFFL, ATP1A3, STX12, MORC3, NR3C1, ROCK1P1, KATNA1, FAM53C, SCARB2, GSS, TTLL7, CIRSR, PGM2L1, YES1, PEA15,
DENND4C, RAB33B, ZFYVE16, ABHD4, KLHDC8B, UNC119B, ZNF572, ARG2, MIER3, POLB, MASTL, CAPG, LSM11, POLR2M, SHMT2, FNIP1, TBCK, TRPC1, IKBKG, TBC1D19, TRUB1, AAGAB, ZGRF1, ZNF175, PHLDB2,
RP11-500M8.7, MATCAP2, ZNF77, ATRNL1, EIF4EBP1, PPM1E, PPP1R15A, ZFAND1, FMC1-LUC7L2, KIF5A, BBX, TMEM260, TJAP1, C4orf33, BEST1, GADD45B, TMEM156, KLF6, SKIL, DNAJC6, FAM169A, RAB9B, DSTYK, POLD3, RHBDD2,
TCEA1, ZNF708, FBXO16, CCDC15, AARS1, ABRAXAS2, ITGB3BP, HERPUD1, ZNF177, ZNF724, TRAPPC6B, ZNF222, SPNS3, ZNF184, DISP1, SCNM1, ZNF211, RPS6KC1, BRCA2, XPOT, CALM1, RALGAPA1, RAB18, SCRN3, WARS1,
RELB, ZNF181, RAB6A, ZNF230, KLF5, RWDD2A, FAM13B, PCK2, TCEAL9, POC5, RDX, GPCPD1, C19orf38, SGPP1, H2AC20, MATN4, ZNF624, RGS2, NEK7, IL6ST, SAMD8, ASNS, TMTC3, YPEL5, CDKN2AIP,
SPPL2A, FAM171B, ZNF93, TULP3, EXO1, ST3GAL4, GDAP2, BTG1, CREG1, TMBIM6, BAMBI, ASTE1, BRIP1, RASSF8, ZC2HC1C, TMEM44, NCEH1, DSN1, RNF187, ST20-MTHFS, ZNF329, CEBPG, DDIT3, GRPEL2, AP3S2,
CSRNP2, ZNF682, LMBRD2, SARS1, WDFY1, PXK, KLK15, RAB30, ZBTB21, TCF19, CENPU, ZNF85, C1orf50, RTN3, ULBP2, UBXN1, POLR3C, BUD31, RHOT1, TAF13, SLC7A3, ZFP90, IRF7, ZNF415, PYGB,
MEF2A, GLE1, ARRDC3, DNAJC1, ZNF92, CCPG1, ZNF678, AKR1C1, ATF5, TRIM39, CYB5R1, CYB561D1, SLC3A2, DUSP8, DUSP14, EPHX1, ZNF273, NAGK, DYNC1I2, TOPORS, DMXL2, FAM111A, NFKBIA, ACBD5, ARMCX2,
ATXN7, SENP7, SMOX, B3GLCT, IFT22, SERINC5, CLIC4, FRMD6, RP9, JOSD1, ZNF569, PPIL4, TLR9, SGMS2, CDKN1A, ATF3, ZNF280B, BBS2, SESN2, RASSF1, TEX14, SCYL2, ZNF48, GKAP1, ZMYM5

Down-regulated or lower (250):
ABCF2, GXYLT2, HEATR1, LSS, HSPA8, NCR3, TCF7, NOLC1, MYH10, PGK1, CLUH, HIVEP3, NRROS, CCT3, POLR1B, CD1C, PLEKHO1, LRP4, NLRC3, RESF1, ITPR2, SBNO1, PPRC1, FYCO1, CUL4A,
PA2G4, CHST2, GATA3, PALD1, INTS10, ARL4C, SERBP1, SMARCA4, CD1E, UBASH3B, ITGAL, TRIM27, USP7, LCP2, ESYT2, HNRNPL, GATAD2A, FMNL1, PRDX2, RAG1, MSI2, PVRIG, ITGA4, CBFA2T3, ST8SIA4,
TMEM131L, UHRF1, TFDP2, TSPOAP1, IRX1, EVL, CD1A, DIP2C, OR10R2, POLR3E, DDX21, TAB2, PTPN7, CENPF, NRN1, ZNF217, ACACA, BCL6, MTMR4, ZMIZ1, IKZF1, PTP4A2, IGF1R, AKNA, NUS1,
NUP210, PRKDC, PPP6R1, NUDT3, STK17B, DTX1, SPN, FAM156B, PRRC2C, SOX4, SACS, IL7R, PLEKHG1, RORC, TRAT1, VANGL1, BICRAL, BCL11B, PITPNM2, HIRA, RHOBTB3, IPO5, SRRM2, EIF4G1, CCR9,
PCGF5, CD82, PMEPA1, CUL3, RUNX1, CHI3L2, DOCK5, PLGLB1, SPRED2, SLA, CBX6, MVB12B, SEMA4D, IPO7, ILF3, SASH3, SLC6A6, LDLR, MKI67, RASGRP2, NOTCH3, ATP11C, LDHA, ATIC, SYNCRIP,
FASN, CD300A, MYBBP1A, TCERG1, GSE1, SMARCC1, CD1B, GRAP2, PALM2AKAP2, SPRY4, RPL7P45, GPC1, TLE3, ELAC2, CD3G, MOB3A, HS6ST1, JARID2, DYNC1H1, ARHGDIB, AQP3, LTB, PCBP1, OR10R3P, RGPD3,
ARPP21, KLF13, SATB1, SRF, AEBP1, CELF2, PTPN3, AKAP1, CR2, HK2, TRRAP, BCL11A, RPA1, CCND3, RRP1B, ALDH18A1, LYST, CORO1B, RPSAP52, FAM53B, KHSRP, NOP14, RB1, NOTCH1, DHX33,
CST2, RAG2, FBRSL1, HMGA2, SON, GCN1, CAMK4, URB1, HDAC4, SEPTIN8, RHOU, ANTXR1, ELAVL1, PAPOLA, TMC8, CAPRIN1, NEU3, MDN1, PDCD11, MACF1, CXCR4, STIP1, SMPD3, TLN1, PDAP1,
SH2D1A, HCFC1, CHRNA3, APBB1IP, SEPTIN9, NCR3LG1, ASPM, MYC, MAL, CDK6, WNK2, NREP, MLLT6, SPATA13, ZFP36L2, OSBPL5, NUCLEOLIN, TPCN1, PTPN6, CXXC5, CD8B, IKBKGP1, SALL3, SCD, EFNB2,
HSPA4, CCNI2, SMN2, PTMA, TXLNG, RGPD1, GART, LCT, GNA15, NLGN4X, HDAC7, PES1, SHQ1, MYO18B, PHF23, DOCK1, SLFN5, SNRNP200, CDK12, LDLRAD4, SCRIB, NBEAL2, MYB, YBX1, LRRC37A4P

Study: GSE53993
